# AC-51-WE57_0.01uM

Organism: Homo sapiens
Source: Harmonizome dataset NIBR DRUG-seq U2OS MoA Box Gene Expression Profiles
Set type: drug perturbation
Association: gene-drug perturbation associations by differential expression of gene following drug perturbation
Measurement: gene expression by RNA-seq

Dose=0.01uM, Diphenhydramine, Histamine H1 Receptor Antagonists targeting HRH1 (Novartis, 3100)

Increased expression (28):
TIMM8B, UBE2C, FKBP1A, C19orf33, LGALS1, KRT8, GAPDH, CUEDC2, RPS10, HSPB1, LMNA, CDC20, RRP9, THOC6, EIF5AL1, CST3, PPDPF, RPL18, UBB, RNASEH2C, LSM7, MYL6, UBTF, C12orf57, EIF3H,
TECR, MMADHC, RPS3

Decreased expression (5):
ADNP, COX7A2, TSPYL1, TOX4, GTF2H1

Link: https://pubchem.ncbi.nlm.nih.gov/compound/3100
